Gene set: LJP009 HA1E 24H-RAF 265-0.37
Species: Homo sapiens
Database: Enrichr library LINCS L1000 Chem Pert
Set type: genes differentially expressed after treatment with a drug or compound
Resource: https://clue.io/

Up-regulated or higher (46):
- ALOX5 (arachidonate 5-lipoxygenase)
- ANXA1 (annexin A1)
- AQP3 (aquaporin 3 (Gill blood group))
- ASNS (asparagine synthetase (glutamine-hydrolyzing))
- BPHL (biphenyl hydrolase like)
- C6orf62 (chromosome 6 open reading frame 62)
- CAST (calpastatin)
- CBS (cystathionine beta-synthase)
- CEMIP (cell migration inducing hyaluronidase 1)
- COL11A1 (collagen type XI alpha 1 chain)
- CRIP2 (cysteine rich protein 2)
- CRISP3 (cysteine rich secretory protein 3)
- CST1 (cystatin SN)
- DAXX (death domain associated protein)
- DDIT4 (DNA damage inducible transcript 4)
- EIF4EBP1 (eukaryotic translation initiation factor 4E binding protein 1)
- FTH1 (ferritin heavy chain 1)
- GARS1 (glycyl-tRNA synthetase 1)
- GAS1 (growth arrest specific 1)
- GDF15 (growth differentiation factor 15)
- HBB (hemoglobin subunit beta)
- HLA-DOB (major histocompatibility complex, class II, DO beta)
- IGFBP5 (insulin like growth factor binding protein 5)
- MAPK13 (mitogen-activated protein kinase 13)
- MTHFD2 (methylenetetrahydrofolate dehydrogenase (NADP+ dependent) 2, methenyltetrahydrofolate cyclohydrolase)
- NELL2 (neural EGFL like 2)
- PCK2 (phosphoenolpyruvate carboxykinase 2, mitochondrial)
- PDGFA (platelet derived growth factor subunit A)
- PHGDH (phosphoglycerate dehydrogenase)
- PIP (prolactin induced protein)
- PLSCR3 (phospholipid scramblase 3)
- PSAT1 (phosphoserine aminotransferase 1)
- PYCR1 (pyrroline-5-carboxylate reductase 1)
- RTN1 (reticulon 1)
- SDC2 (syndecan 2)
- SELENOP (selenoprotein P)
- SHMT2 (serine hydroxymethyltransferase 2)
- SLC7A1 (solute carrier family 7 member 1)
- SLC7A11 (solute carrier family 7 member 11)
- SNHG32 (small nucleolar RNA host gene 32)
- SYBU (syntabulin)
- TCEA1 (transcription elongation factor A1)
- TFAP2A (transcription factor AP-2 alpha)
- TNFAIP6 (TNF alpha induced protein 6)
- TUBB2B (tubulin beta 2B class IIb)
- YARS1 (tyrosyl-tRNA synthetase 1)

Down-regulated or lower (47):
CRYAB, CDH1, ADAMTS1, TPI1, DNAJB6, CORO1A, ATP5MC3, BLNK, SLC35F2, PITPNC1, SRGN, GPX3, AKR1B1, OAT, MBP, ESR1, CADM1, AQP1, IGFBP3, LOC100505650, BNIP3, EPHX1, LUM, ATP2B4, TLK2,
IGFBP4, MYB, CLU, SFRP1, ECM1, NBL1, CD24, CX3CR1, FOS, CA12, LOXL1, CTSC, BASP1, TKTL1, PROM1, CLDN3, EMX2, FOXF1, DARS1, MXRA7, VDAC1, TFF1
